Set: CPC004 HCC515 24H-pivmecillinam hydrochloride-10.0
Species: Homo sapiens
Database: Enrichr library LINCS L1000 Chem Pert
Set type: genes differentially expressed after treatment with a drug or compound
Resource: https://clue.io/

Up-regulated or higher (116):
ABCA4, ABHD6, ACTL7A, ADGRG1, ADSL, AFF1, AP1S1, APBA1, APMAP, ARHGAP19, ARHGAP22, ARIH1, ARSD, BAG3, BCL7C, BICD1, BTF3P11, C2CD5, CCDC30, CCND2, CD164, CDC14B, CEP76, CLCNKB, CPD,
CPSF4, CRBN, CXCR4, CYP2A7P1, CYP2E1, CYP51A1, DBI, DECR2, DLD, DMWD, DPF2, DUOX2, DVL1, DYNC1LI2, DYSF, ENPP1, EPOR, FAM234B, GABPB1, GMFB, GNAI1, GREB1, H2BC4, HAVCR1, HNRNPH2,
HUNK, HUS1, IMPG1, INTS9, IPO7, IQGAP1, ITGA2, ITGB1BP1, ITPKC, JPT2, KAT7, KDM3A, KHDRBS3, KIF22, KLHL9, LSM14A, MAB21L1, MAN2B1, MAP2K2, MAPK1IP1L, MYCBP2, NCKAP1, NCR1, NCR3, NPR1,
NRG1, NSDHL, NSUN5, OGFRL1, OR10J1, ORC1, PAX8, PCBD1, PGAM1, PLCE1, PNP, POLR2I, PPP1R14B, PRKX, PRPF18, PRY, PSMD10, PTPRC, RABEPK, RB1, RBPMS, RGS9, SLC14A2, SOS2, TAF1A,
TALDO1, TANC2, TAPBPL, TBC1D1, TCEAL4, TCF12, TCF21, TCTN1, TGFB3, TMEM132A, TNFAIP8, TRPM3, TXNRD1, WASHC3, YME1L1, ZKSCAN4

Down-regulated or lower (43):
- ACACB (acetyl-CoA carboxylase beta)
- FGFR3 (fibroblast growth factor receptor 3)
- IGFBP2 (insulin like growth factor binding protein 2)
- RETREG2 (reticulophagy regulator family member 2)
- ACSBG1 (acyl-CoA synthetase bubblegum family member 1)
- NPEPL1 (aminopeptidase like 1)
- DRD1 (dopamine receptor D1)
- FAM163A (family with sequence similarity 163 member A)
- ASXL2 (ASXL transcriptional regulator 2)
- CCDC33 (coiled-coil domain containing 33)
- PPIG (peptidylprolyl isomerase G)
- DKK3 (dickkopf Wnt signaling pathway inhibitor 3)
- ABCC3 (ATP binding cassette subfamily C member 3)
- GOLGB1 (golgin B1)
- FAM53B (family with sequence similarity 53 member B)
- CDKN1C (cyclin dependent kinase inhibitor 1C)
- TNFRSF4 (TNF receptor superfamily member 4)
- ESRP2 (epithelial splicing regulatory protein 2)
- TATDN2 (TatD DNase domain containing 2)
- PLP1 (proteolipid protein 1)
- ARL3 (ARF like GTPase 3)
- UBE2J1 (ubiquitin conjugating enzyme E2 J1)
- CBLB (Cbl proto-oncogene B)
- ZNF821 (zinc finger protein 821)
- PRKACA (protein kinase cAMP-activated catalytic subunit alpha)
- ASGR2 (asialoglycoprotein receptor 2)
- BABAM2 (BRISC and BRCA1 A complex member 2)
- POP4 (POP4 ribonuclease P/MRP subunit)
- TMEM109 (transmembrane protein 109)
- AP1M2 (adaptor related protein complex 1 subunit mu 2)
- SPR (sepiapterin reductase)
- ZNF287 (zinc finger protein 287)
- WDR83OS (WD repeat domain 83 opposite strand)
- DPT (dermatopontin)
- F11R (F11 receptor)
- APOC4 (apolipoprotein C4)
- ACTB (actin beta)
- CREBBP (CREB binding lysine acetyltransferase)
- ANKRA2 (ankyrin repeat family A member 2)
- NXT1 (nuclear transport factor 2 like export factor 1)
- CASP10 (caspase 10)
- CYLD (CYLD lysine 63 deubiquitinase)
- ABCG1 (ATP binding cassette subfamily G member 1)
